# CPC008 PC3 24H-BRD-K71382703-10.0

Organism: Homo sapiens
Source: Enrichr library LINCS L1000 Chem Pert
Set type: genes differentially expressed after treatment with a drug or compound
Resource: https://clue.io/

Up-regulated or higher (35):
- AASS (aminoadipate-semialdehyde synthase)
- ADH5 (alcohol dehydrogenase 5 (class III), chi polypeptide)
- AHNAK (AHNAK nucleoprotein)
- AKT1 (AKT serine/threonine kinase 1)
- AP1M2 (adaptor related protein complex 1 subunit mu 2)
- APEH (acylaminoacyl-peptide hydrolase)
- APMAP (adipocyte plasma membrane associated protein)
- ASXL2 (ASXL transcriptional regulator 2)
- ATF1 (activating transcription factor 1)
- ATG9A (autophagy related 9A)
- ATP5F1D (ATP synthase F1 subunit delta)
- BIRC2 (baculoviral IAP repeat containing 2)
- CACYBP (calcyclin binding protein)
- CBFA2T2 (CBFA2/RUNX1 partner transcriptional co-repressor 2)
- CCHCR1 (coiled-coil alpha-helical rod protein 1)
- CCL17 (C-C motif chemokine ligand 17)
- CORO1A (coronin 1A)
- CREB3L1 (cAMP responsive element binding protein 3 like 1)
- DCAF6 (DDB1 and CUL4 associated factor 6)
- DNASE1L1 (deoxyribonuclease 1 like 1)
- DUSP22 (dual specificity phosphatase 22)
- ENPP1 (ectonucleotide pyrophosphatase/phosphodiesterase 1)
- FBXW10B (F-box and WD repeat domain containing 10B)
- GATA1 (GATA binding protein 1)
- GRN (granulin precursor)
- HEBP1 (heme binding protein 1)
- HHLA1 (HHLA1 neighbor of OC90)
- HLF (HLF transcription factor, PAR bZIP family member)
- HLTF (helicase like transcription factor)
- HNRNPH2 (heterogeneous nuclear ribonucleoprotein H2)
- HNRNPH3 (heterogeneous nuclear ribonucleoprotein H3)
- HTR5A (5-hydroxytryptamine receptor 5A)
- ST7 (suppression of tumorigenicity 7)
- TMEM230 (transmembrane protein 230)
- VAV3 (vav guanine nucleotide exchange factor 3)

Down-regulated or lower (2):
- ITGB5 (integrin subunit beta 5)
- LMX1B (LIM homeobox transcription factor 1 beta)
